# CRCGN015_MCF10A_48H:D11

Organism: Homo sapiens
Source: Harmonizome dataset Carcinogenome Chemical Perturbation Carcinogenicity Signatures
Set type: small molecule perturbation
Association: gene-small molecule perturbation associations by differential expression of gene following small molecule perturbation
Measurement: gene expression by L1000 assay

metronidazole 34.5 um perturbation at 48 h in MCF10A (Carcinogenome)

Increased expression (13):
BZW2 CHMP6 TIMM17B IGFALS HSPB1 PECR CXCL2 RRS1 TSKU AOPEP TOMM40 BBC3 TSPAN6

Decreased expression (13):
- MSMO1 (methylsterol monooxygenase 1)
- CCDC86 (coiled-coil domain containing 86)
- FDFT1 (farnesyl-diphosphate farnesyltransferase 1)
- HIF1A (hypoxia inducible factor 1 subunit alpha)
- PTPN1 (protein tyrosine phosphatase non-receptor type 1)
- UBE2A (ubiquitin conjugating enzyme E2 A)
- MT2A (metallothionein 2A)
- STUB1 (STIP1 homology and U-box containing protein 1)
- HSPA1A (heat shock protein family A (Hsp70) member 1A)
- RPN1 (ribophorin I)
- CTPS2 (CTP synthase 2)
- KIF16B (kinesin family member 16B)
- TOPBP1 (DNA topoisomerase II binding protein 1)
